BRD-K78062244_STOCK1N-27488_PC3_6.0_h_10.0_um
Homo sapiens, Harmonizome dataset LINCS L1000 CMAP Signatures of Differentially Expressed Genes for Small Molecules

Set type: small molecule perturbation
Association: gene-small molecule associations by differential expression of gene following small molecule perturbation
Measurement: gene expression by L1000 assay

Increased expression (108):
- 1060P11.3
- A2M (alpha-2-macroglobulin)
- ACAA2 (acetyl-CoA acyltransferase 2)
- ACKR3 (atypical chemokine receptor 3)
- ADGRF5 (adhesion G protein-coupled receptor F5)
- ADM (adrenomedullin)
- AREG (amphiregulin)
- ARMCX1 (armadillo repeat containing X-linked 1)
- ARMCX2 (armadillo repeat containing X-linked 2)
- ATF3 (activating transcription factor 3)
- AZGP1 (alpha-2-glycoprotein 1, zinc-binding)
- BLNK (B cell linker)
- BLVRB (biliverdin reductase B)
- BMP2 (bone morphogenetic protein 2)
- BTG2 (BTG anti-proliferation factor 2)
- CA2 (carbonic anhydrase 2)
- CADM1 (cell adhesion molecule 1)
- CCNG2 (cyclin G2)
- CD163 (CD163 molecule)
- CD24 (CD24 molecule)
- CD2AP (CD2 associated protein)
- CD40 (CD40 molecule)
- CD52 (CD52 molecule)
- CD55 (CD55 molecule (Cromer blood group))
- CDC50B (cell division cycle 50 P4-ATPase accessory subunit B)
- CDKN1A (cyclin dependent kinase inhibitor 1A)
- CDKN1C (cyclin dependent kinase inhibitor 1C)
- CHN2 (chimerin 2)
- CLIC5 (CLIC family member 5)
- COL4A1 (collagen type IV alpha 1 chain)
- CXCL14 (C-X-C motif chemokine ligand 14)
- CXCL2 (C-X-C motif chemokine ligand 2)
- DENND1B (DENN domain containing 1B)
- DKK3 (dickkopf Wnt signaling pathway inhibitor 3)
- DLK1 (delta like non-canonical Notch ligand 1)
- DSP (desmoplakin)
- DUSP1 (dual specificity phosphatase 1)
- DUSP4 (dual specificity phosphatase 4)
- ECM1 (extracellular matrix protein 1)
- EMP1 (epithelial membrane protein 1)
- ENPP1 (ectonucleotide pyrophosphatase/phosphodiesterase 1)
- EPAS1 (endothelial PAS domain protein 1)
- FOXO3 (forkhead box O3)
- FZD10 (frizzled class receptor 10)
- GDF15 (growth differentiation factor 15)
- GPR37 (G protein-coupled receptor 37)
- GRB7 (growth factor receptor bound protein 7)
- GULP1 (GULP PTB domain containing engulfment adaptor 1)
- H1-2 (H1.2 linker histone, cluster member)
- HBP1 (HMG-box transcription factor 1)
- HLA-DQA1 (major histocompatibility complex, class II, DQ alpha 1)
- HMOX1 (heme oxygenase 1)
- HSPA1A (heat shock protein family A (Hsp70) member 1A)
- IER5 (immediate early response 5)
- IFI27 (interferon alpha inducible protein 27)
- IFI6 (interferon alpha inducible protein 6)
- IGF1R (insulin like growth factor 1 receptor)
- IGL (immunoglobulin lambda locus)
- IL6 (interleukin 6)
- INSIG1 (insulin induced gene 1)
- JAG1 (jagged canonical Notch ligand 1)
- JCHAIN (joining chain of multimeric IgA and IgM)
- JUN (Jun proto-oncogene, AP-1 transcription factor subunit)
- KCNK1 (potassium two pore domain channel subfamily K member 1)
- KLHL24 (kelch like family member 24)
- MAN1A1 (mannosidase alpha class 1A member 1)
- MAN2A1 (mannosidase alpha class 2A member 1)
- MAP7 (microtubule associated protein 7)
- MDK (midkine)
- MME (membrane metalloendopeptidase)
- MT1E (metallothionein 1E)
- MT1F (metallothionein 1F)
- MT1G (metallothionein 1G)
- MT1HL1 (metallothionein 1H like 1)
- MYO1D (myosin ID)
- NEAT1 (nuclear paraspeckle assembly transcript 1)
- NPIPB3 (nuclear pore complex interacting protein family member B3)
- NPTX2 (neuronal pentraxin 2)
- NR4A2 (nuclear receptor subfamily 4 group A member 2)
- NT5E (5'-nucleotidase ecto)
- OSBPL10 (oxysterol binding protein like 10)
- PAPSS2 (3'-phosphoadenosine 5'-phosphosulfate synthase 2)
- PCK1 (phosphoenolpyruvate carboxykinase 1)
- PLIN2 (perilipin 2)
- PPP1R16B (protein phosphatase 1 regulatory subunit 16B)
- PTGS2 (prostaglandin-endoperoxide synthase 2)
- PTPRO (protein tyrosine phosphatase receptor type O)
- PXDN (peroxidasin)
- RAPGEF5 (Rap guanine nucleotide exchange factor 5)
- RGCC (regulator of cell cycle)
- RGS10 (regulator of G protein signaling 10)
- RNASE1 (ribonuclease A family member 1, pancreatic)
- SCG5 (secretogranin V)
- SEL1L3 (SEL1L family member 3)
- SELENOP (selenoprotein P)
- SH3BGRL (SH3 domain binding glutamate rich protein like)
- SIK1 (salt inducible kinase 1)
- SLC16A6 (solute carrier family 16 member 6)
- SLC27A6 (solute carrier family 27 member 6)
- TFAP2A (transcription factor AP-2 alpha)
- THBS1 (thrombospondin 1)
- TMSB15A (thymosin beta 15A)
- TP53I3 (tumor protein p53 inducible protein 3)
- UBE2B (ubiquitin conjugating enzyme E2 B)
- UGDH (UDP-glucose 6-dehydrogenase)
- VEGFA (vascular endothelial growth factor A)
- WIPI1 (WD repeat domain, phosphoinositide interacting 1)
- ZFP36 (ZFP36 zinc finger CCCH-type)

Decreased expression (59):
UBE2S, CTSH, CLPB, RRP1B, PIP, DPH2, CCNF, DCPS, MLEC, RIOX2, TACC3, VCAN, TCN1, CCDC86, KYNU, ZWILCH, TGM2, LRRC59, SLIT2, PEBP1, CCNA2, FBLN1, PRMT1, KCTD12, GRWD1,
CDKN3, KIF2C, PRKCH, BCLAF1, LOXL1, EIF4G1, HEXIM1, PSAT1, CDC25A, PLK1, CAPRIN1, BUD23, NOP16, LTF, STEAP1, SPINK1, S100A10, B3GNT1, ACTN1, TPX2, SLC7A6, SRC, SORD, CDH2, INPP5A,
PRKCA, LAPTM4B, LAMB1, EMP3, TLR4, ALDH1A2, KIF20A, SQLE, QPCT
